Signature: SMER-3
Species: Homo sapiens
Database: PTMsigDB
Category: sites that change under a drug in P100 assays

Proteins with sites that go up (71):
- PHLDB1 (pleckstrin homology like domain family B member 1): S563 up
- HNRNPK (heterogeneous nuclear ribonucleoprotein K): S216 up
- JPT2 (Jupiter microtubule associated homolog 2): S69 up
- ROCK2 (Rho associated coiled-coil containing protein kinase 2): S1361 up
- MISP (mitotic spindle positioning): S543 up
- RPLP1 (ribosomal protein lateral stalk subunit P1): S104 up
- AJM1 (apical junction component 1 homolog): S109 up
- PFKFB2 (6-phosphofructo-2-kinase/fructose-2,6-biphosphatase 2): S466 up
- H1-10 (H1.10 linker histone): S31 up
- PAK2 (p21 (RAC1) activated kinase 2): S141 up
- CCNYL1 (cyclin Y like 1): S344 up
- TEAD2 (TEA domain transcription factor 2): S260 up
- WDR44 (WD repeat domain 44): T219 up
- TWIST2 (twist family bHLH transcription factor 2): S55 up
- DCAF1 (DDB1 and CUL4 associated factor 1): S1000 up
- SON (SON DNA and RNA binding protein): S2129 up
- MSL3 (MSL complex subunit 3): S400 up
- A9Z1X7: S560 up
- TRIM28 (tripartite motif containing 28): S473 up
- MAP2K2 (mitogen-activated protein kinase kinase 2): T394 up
- SMARCC2 (SWI/SNF related BAF chromatin remodeling complex subunit C2): S347 up
- HSPB1 (heat shock protein family B (small) member 1): S199 up
- FLNA (filamin A): S1533 up
- EEF2 (eukaryotic translation elongation factor 2): T54 up
- TPPP (tubulin polymerization promoting protein): S160 up
- HMGN5 (high mobility group nucleosome binding domain 5): T31 up
- RTKN (rhotekin): S106 up
- ENSA (endosulfine alpha): S83 up
- ZNF638 (zinc finger protein 638): S510 up
- CCDC86 (coiled-coil domain containing 86): S69 up
- RUNX2 (RUNX family transcription factor 2): S28 up
- LASP1 (LIM and SH3 protein 1): T68 up
- DNMT1 (DNA methyltransferase 1): S143 up
- LMNB1 (lamin B1): T20 up
- MKI67 (marker of proliferation Ki-67): S1207 up
- CRTC2 (CREB regulated transcription coactivator 2): S613 up
- TPD52L2 (TPD52 like 2): S96 up
- INF2 (inverted formin 2): S359 up
- H1-3 (H1.3 linker histone, cluster member): T147 up
- PLCG1 (phospholipase C gamma 1): S1233 up
- MAGED2 (MAGE family member D2): S206 up
- ATG9A (autophagy related 9A): S761 up
- SIN3A (SIN3 transcription regulator family member A): S860 up
- MLLT1 (MLLT1 super elongation complex subunit): S475 up
- CTNNB1 (catenin beta 1): S552 up
- TP53BP1 (tumor protein p53 binding protein 1): S1317 up
- TAGLN2 (transgelin 2): S163 up
- ACACA (acetyl-CoA carboxylase alpha): S80 up
- TBC1D4 (TBC1 domain family member 4): S318 up
- KTI12 (KTI12 chromatin associated homolog): S200 up
- TTC33 (tetratricopeptide repeat domain 33): S197 up
- DSTN (destrin, actin depolymerizing factor): S3 up
- RBBP6 (RB binding protein 6, ubiquitin ligase): S1328 up
- EDC4 (enhancer of mRNA decapping 4): T693 up
- AFAP1 (actin filament associated protein 1): S548 up
- ARHGEF12 (Rho guanine nucleotide exchange factor 12): T736 up
- KLC2 (kinesin light chain 2): S610 up
- RNF20 (ring finger protein 20): S138 up
- NPM1 (nucleophosmin 1): S254 up
- SEPTIN7 (septin 7): T332 up
- AHNAK (AHNAK nucleoprotein): S2708 up
- VPS26B (VPS26 retromer complex component B): S304 up
- NUCLEOLIN (nucleolin multifunctional protein): S67 up
- WDR43 (WD repeat domain 43): S431 up
- HUWE1 (HECT, UBA and WWE domain containing E3 ubiquitin protein ligase 1): S1084 up; S3757 up; S3555 up
- SF1 (splicing factor 1): S80 up; S82 up
- ABI1 (abl interactor 1): S323 up
- AKIRIN2 (akirin 2): S21 up
- RPS6 (ribosomal protein S6): S236 up
- BIN1 (bridging integrator 1): S331 up
- KAT7 (lysine acetyltransferase 7): T88 up

Proteins with sites that go down (63):
- ABCF1 (ATP binding cassette subfamily F member 1): S166 down
- ADD1 (adducin 1): S12 down
- AJUBA (ajuba LIM protein): S263 down
- AMPD2 (adenosine monophosphate deaminase 2): S168 down
- BPTF (bromodomain PHD finger transcription factor): S763 down
- CAST (calpastatin): S71 down
- CCAR2 (cell cycle and apoptosis regulator 2): S124 down
- CEP128 (centrosomal protein 128): S1008 down
- CEP170B (centrosomal protein 170B): S492 down
- CFL1 (cofilin 1): S3 down
- CNOT12 (CCR4-NOT transcription complex subunit 12): S672 down; S1024 down
- CRTC3 (CREB regulated transcription coactivator 3): S62 down
- CTCF (CCCTC-binding factor): T518 down
- DBNL (drebrin like): S275 down
- DNTTIP2 (deoxynucleotidyltransferase terminal interacting protein 2): T61 down
- DOCK7 (dedicator of cytokinesis 7): S30 down
- EIF3A (eukaryotic translation initiation factor 3 subunit A): S584 down
- FKBP3 (FKBP prolyl isomerase 3): S152 down
- GLYR1 (glyoxylate reductase 1 homolog): S130 down
- LMNA (lamin A/C): S22 down
- LRRC47 (leucine rich repeat containing 47): S431 down
- LRRFIP2 (LRR binding FLII interacting protein 2): S328 down
- MAP3K2 (mitogen-activated protein kinase kinase kinase 2): S153 down
- MAP7D1 (MAP7 domain containing 1): S232 down
- MBD3 (methyl-CpG binding domain protein 3): S85 down
- MLPH (melanophilin): S337 down
- MTBP (MDM2 binding protein): S639 down
- NCOA5 (nuclear receptor coactivator 5): S126 down
- NOLC1 (nucleolar and coiled-body phosphoprotein 1): S538 down
- NPHP4 (nephrocystin 4): S142 down
- NUP153 (nucleoporin 153): S334 down
- PARD3 (par-3 family cell polarity regulator): S728 down
- PCBP1 (poly(rC) binding protein 1): S264 down
- PDAP1 (PDGFA associated protein 1): S178 down
- PLIN3 (perilipin 3): S241 down
- PML (PML nuclear body scaffold): S505 down
- PPIG (peptidylprolyl isomerase G): T358 down
- PRAG1 (PEAK1 related, kinase-activating pseudokinase 1): Y413 down
- PRKCA (protein kinase C alpha): S226 down
- PRP4K (pre-mRNA processing factor kinase PRP4K): Y849 down
- PRRC2A (proline rich coiled-coil 2A): T1353 down; S808 down
- RBM8A (RNA binding motif protein 8A): S24 down
- RBMX (RNA binding motif protein X-linked): S284 down
- RPAIN (RPA interacting protein): S7 down
- RSBN1 (round spermatid basic protein 1): S554 down
- SETD1A (SET domain containing 1A, histone lysine methyltransferase): S1169 down
- SF3B2 (splicing factor 3b subunit 2): S307 down
- SH3BP1 (SH3 domain binding protein 1): S550 down
- SH3BP4 (SH3 domain binding protein 4): S246 down
- SLAIN2 (SLAIN family member 2): S377 down
- SMARCA4 (SWI/SNF related BAF chromatin remodeling complex subunit ATPase 4): S1417 down
- SMG7 (SMG7 nonsense mediated mRNA decay factor): S781 down
- SNX17 (sorting nexin 17): S440 down
- SRRM1 (serine and arginine repetitive matrix 1): S638 down; S450 down
- SRSF11 (serine and arginine rich splicing factor 11): S456 down; S449 down
- TBC1D1 (TBC1 domain family member 1): S627 down
- TMPO (thymopoietin): S306 down
- TOP2B (DNA topoisomerase II beta): S1581 down
- TTN (titin): S33614 down
- U2AF2 (U2 small nuclear RNA auxiliary factor 2): S2 down
- UBAP2L (ubiquitin associated protein 2 like): S609 down
- ZC3H18 (zinc finger CCCH-type containing 18): S487 down
- ZRSR2 (zinc finger CCCH-type, RNA binding motif and serine/arginine rich 2): S384 down

Proteins with sites that go both ways (6):
- ATRX (ATRX chromatin remodeler): S316 up; S634 down
- CHAMP1 (chromosome alignment maintaining phosphoprotein 1): S308 down; S214 up
- LARP1 (La ribonucleoprotein 1, translational regulator): S824 up; S143 down; S517 down; S548 down
- NUMA1 (nuclear mitotic apparatus protein 1): S1225 up; S1840 down
- PLEC (plectin): S4386 up; S21 down
- SRRM2 (serine/arginine repetitive matrix 2): S295 up; T2289 up; S924 down; S876 up
